# CPC012 HA1E 6H-BRD-K58972465-10.0

Organism: Homo sapiens
Source: Enrichr library LINCS L1000 Chem Pert
Set type: genes differentially expressed after treatment with a drug or compound
Resource: https://clue.io/

Up-regulated or higher (64):
JUN, CAST, FLJ42627, TANK, DNTTIP2, ERAL1, COCH, ZZZ3, CEP76, HTR3A, DLD, MNAT1, IKBKB, ACKR4, SERPINA6, ARHGAP33, TCP11L1, HUNK, CCDC81, IL16, PKLR, ZNF839, KRT12, GRN, ADH5,
ZNF93, POU4F2, PATJ, NPEPL1, TM9SF3, DEFB1, ABCA4, NRIP3, BRCA1, AP3S2, DCAF11, SOX11, AASS, CWH43, RPA1, PSMB10, CCDC144A, ITCH, ZNRF4, CPD, CORIN, ARSL, ASMT, COLGALT2, PPP1R14B,
JMJD7, LHCGR, HNRNPA3, ZNF10, ANO10, RTN3, AAK1, C5, REEP4, ZZEF1, HBB, CD300A, RREB1, PEBP1

Down-regulated or lower (56):
BABAM2 HNRNPH2 ARHGAP25 ZNF787 SLC27A3 CACNB1 PON1 ATP6V0A2 ERLIN1 AGK OR2W1 DR1 ZNHIT6 OR10J1 CEBPB ZNF783 IL1R1 AKIRIN2-AS1 LDB3 ZWILCH GOLGB1 CMPK1 ABCE1 ZSCAN2 CHD7
CTRB2 COPS8 FAS ATG3 ALOX5AP NUP188 DYNC2LI1 ACADL HADH ZNF79 ZNHIT2 ARHGAP15 PPP2R3C EPHA7 CHKA ZNHIT3 CCNF CDH4 CEACAM5 MISP CIB2 DHX29 ACSBG1 ZSCAN18 CBFA2T2
PUM2 FPGS RABIF GPATCH8 CPNE3 ACOX1
